Organism: Mus musculus
Source: Enrichr library HDSigDB Mouse 2021
Set type: gene signatures collected for Huntington's disease research
Resource: https://www.hdinhd.org/

Genes (56):
Alg9, Alkbh8, Ank1, Aqp1, Blm, Carmil3, Cel, Cep70, Chrna2, Ciart, Cimap2, Cr2, Dennd2c, Dlk2, Elapor1, Ereg, Espnl, Fhl2, Fzd8, Gdpgp1, Guk1, Gypa, Hs3st1, Jhy, Klrc1,
Mcc, Msi2, Mycn, Myrf, N4bp3, Ncapd2, Nprl3, Nqo1, Psme2, Ptprf, Ptprk, Ranbp10, Rbm41, Rtkn, Sdhd, Sdr42e1, Serpine1, Slc35g1, Slc8a3, Spry1, Sptlc2, Sptlc3, Stpg1, Tal1, Taok1,
Tbxa2r, Tgm2, Thrb, Trim58, Wwc1, Zc3h12b

Gene set: Genes Down-Regulated In Expression In Blood Of Patients With Total Motor Score Great Than 60 Vs 0-20 GSE51799
Study: GSE51799
